CRCGN014_HEPG2_3H:F05
Homo sapiens, Harmonizome dataset Carcinogenome Chemical Perturbation Carcinogenicity Signatures

kynurenic-acid 21.14 um perturbation at 3 h in HEPG2 (Carcinogenome)

Set type: small molecule perturbation
Association: gene-small molecule perturbation associations by differential expression of gene following small molecule perturbation
Measurement: gene expression by L1000 assay

Increased expression (33):
PPARG, GNAI1, DNAJB2, H2BC12, PLCB3, P4HTM, CHN1, NOTCH1, ANO1, MLLT11, CXCL2, ABCC5, PEX11A, CCL2, TEX10, GSTZ1, CTTN, EGF, CCDC86, IGHMBP2, GNAI2, MAMLD1, XPNPEP1, MAP7, OLFML2A,
SLC25A46, ADGRG1, TIPARP, MATN2, ACACB, COL15A1, EPHA3, POLG2

Decreased expression (29):
TLCD3A, DERA, ZNF586, ELAC2, DNM1L, PPP2R5E, NRIP1, TP53BP2, PCNA, OXA1L, TLR4, ABCB6, SPAG4, CCNB2, TCERG1, RPS4Y1, HSD17B11, SLC12A9, TBC1D31, FIS1, PSRC1, KDM3A, CTC1, IPO13, MAPK13,
SLC2A6, BICD1, DHPS, RFC2
